MGS1330 Murine male age10to12w gastroc v 17 non muscle tissues GSE9954
Mus musculus, Enrichr library SysMyo Muscle Gene Sets

Study: GSE9954
Set type: genes differentially expressed in disease samples or models against controls
Resource: http://sys-myo.rhcloud.com/

Down-regulated or lower (23):
Pdia3, Hsd17b12, Slc71a2, Fam91a1, Cox6a1, Atp6v0d1, Canx, Atf6b, Ap3d1, Alcam, Dbnl, Mtpn, Cfdp1, Hpcal1, Chtf8, Hacd3, Ap2s1, Ywhaq, Unc50, Lasp1, Zfp961, Dpm2, Pfn1
